Gene list: idazoxan-5347
Species: Homo sapiens
Database: Harmonizome dataset CMAP Signatures of Differentially Expressed Genes for Small Molecules
Set type: small molecule perturbation
Association: gene-small molecule associations by differential expression of gene following small molecule perturbation
Measurement: gene expression by microarray

Increased expression (99):
IFI27, TFAP4, APBB2, MITF, FECH, TENT5C, LMNA, POLH, KIF3C, NEK1, BAZ1B, S100A9, CCL27, PAIP2B, MPPE1, KLHL22, ATP2B4, DNAL4, NEDD9, ZNF74, DOCK6, PSTPIP2, NKTR, EIF1AY, GLYR1,
ZDHHC17, ANGPTL2, TRPV1, NFKBIB, TMEM212, MGC12488, INO80B, AKR1C2, KLF3, LBX1, UTY, TUBA3C, AK1, NUDT2, IFT25, TUBA4B, NACA, LY6G6C, KLHL24, PDCD6, B3GALT4, SOX12, MTERF4, KCNK10, SMURF1,
IKZF5, ITPK1, RPL23, QKI, CHAC1, ZNF79, WTAP, SLC48A1, CNGB3, ITGA3, CEACAM6, RGS10, ARHGDIB, FGF12, IFIT1, CD1A, DSTYK, LIMK2, TAOK2, HNRNPU, FERMT2, TAFAZZIN, IL1B, SETD1A, LPIN1,
PTPN14, RNGTT, SEC14L1, EPHX2, INSR, MID1, RDH11, SERPINA1, ICAM1, SH3BP2, GPR27, CLCN7, FBXO31, ZNF589, SLC7A11, ZNF205, NFATC1, RER1, RAPGEF2, ZBTB43, CC2D1A, INO80D, GPER1, ONECUT2

Decreased expression (99):
ADRA2C, ANKRD13C-DT, AP5S1, ARHGEF26, ARMCX1, BBS10, BCL11B, BCL2L2, BICRA, BRIX1, C21orf91, C6orf47, CABYR, CBX7, CHML, COBL, CWF19L1, DCP1A, DNA2, DUSP5, DVL1, EDC4, ETAA1, FBXL14, FKBP10,
FKBP2, FOXC1, FRAT1, GAREM1, GPR87, GSTT1, GTPBP2, HGSNAT, HOXC11, KLC2, KLHL26, LINC00339, LMCD1, LMNB1, MAN2C1, MBTPS2, MPI, MRPL35, MXRA7, NAA38, NABP2, NAP1L2, NDE1, NDUFAF7, NPFFR1,
NPM3, OCEL1, PAQR6, PCID2, PHACTR4, PIK3R2, PIP5K1C, PP14571, PPAN, PPT2, PTDSS2, PTPN6, PTPRU, RBM42, RETSAT, RNF121, RNF19A, RPS6KA4, SCUBE2, SEMA4A, SERPINA3, SGK1, SH3BGR, SIRAL2, SLC2A10,
SLCO4A1, SOX3, SYT17, THBS3, THOP1, THUMPD2, TIMM10B, TMEM168, TMEM50B, TNFSF13, TOMM22, TP53I3, TPCN1, TRIM66, TSPYL2, TUBG2, USP18, VGF, WDR70, ZBED1, ZHX2, ZNF211, ZNF280D, ZNF571
